Organism: Homo sapiens
Source: Harmonizome dataset LINCS L1000 CMAP Signatures of Differentially Expressed Genes for Small Molecules
Set type: small molecule perturbation
Association: gene-small molecule associations by differential expression of gene following small molecule perturbation
Measurement: gene expression by L1000 assay

Increased expression (45):
- 1060P11.3
- AK1 (adenylate kinase 1)
- ALCAM (activated leukocyte cell adhesion molecule)
- ALDH2 (aldehyde dehydrogenase 2 family member)
- AMIGO2 (adhesion molecule with Ig like domain 2)
- ATF3 (activating transcription factor 3)
- CCN1 (cellular communication network factor 1)
- CD24 (CD24 molecule)
- CDH1 (cadherin 1)
- CDKN1A (cyclin dependent kinase inhibitor 1A)
- CEACAM6 (CEA cell adhesion molecule 6)
- CXCR4 (C-X-C motif chemokine receptor 4)
- DUSP1 (dual specificity phosphatase 1)
- EGR1 (early growth response 1)
- ERBB2 (erb-b2 receptor tyrosine kinase 2)
- FBN2 (fibrillin 2)
- FOLR1 (folate receptor alpha)
- FOXF2 (forkhead box F2)
- GADD45B (growth arrest and DNA damage inducible beta)
- GZMB (granzyme B)
- H2AC6 (H2A clustered histone 6)
- H2BC5 (H2B clustered histone 5)
- HIRA (histone cell cycle regulator)
- HLA-DQA1 (major histocompatibility complex, class II, DQ alpha 1)
- ID1 (inhibitor of DNA binding 1)
- ID2 (inhibitor of DNA binding 2)
- IRF8 (interferon regulatory factor 8)
- MMP7 (matrix metallopeptidase 7)
- MT1M (metallothionein 1M)
- NTS (neurotensin)
- PALLD (palladin, cytoskeletal associated protein)
- PTGDS (prostaglandin D2 synthase)
- REEP5 (receptor accessory protein 5)
- RGS2 (regulator of G protein signaling 2)
- S100A2 (S100 calcium binding protein A2)
- SFN (stratifin)
- SIK1 (salt inducible kinase 1)
- SLPI (secretory leukocyte peptidase inhibitor)
- TCF4 (transcription factor 4)
- TGFBI (transforming growth factor beta induced)
- TPSAB1 (tryptase alpha/beta 1)
- TPSB2 (tryptase beta 2)
- TRIP6 (thyroid hormone receptor interactor 6)
- ZDHHC11 (zDHHC palmitoyltransferase 11)
- ZIC1 (Zic family zinc finger 1)

Decreased expression (60):
- CPE (carboxypeptidase E)
- PSPH (phosphoserine phosphatase)
- BACE2 (beta-secretase 2)
- ACTA2 (actin alpha 2, smooth muscle)
- ATP1B1 (ATPase Na+/K+ transporting subunit beta 1)
- UBE2C (ubiquitin conjugating enzyme E2 C)
- CXCL12 (C-X-C motif chemokine ligand 12)
- IFITM1 (interferon induced transmembrane protein 1)
- CTSA (cathepsin A)
- SEMA6A (semaphorin 6A)
- CDK1 (cyclin dependent kinase 1)
- ENPP2 (ectonucleotide pyrophosphatase/phosphodiesterase 2)
- PCBP2 (poly(rC) binding protein 2)
- LRRC41 (leucine rich repeat containing 41)
- CDCA4 (cell division cycle associated 4)
- COL3A1 (collagen type III alpha 1 chain)
- CDKN2C (cyclin dependent kinase inhibitor 2C)
- SAMD4A (sterile alpha motif domain containing 4A)
- CCNE2 (cyclin E2)
- SCGB2A2 (secretoglobin family 2A member 2)
- ADM (adrenomedullin)
- HLA-DRB1 (major histocompatibility complex, class II, DR beta 1)
- POSTN (periostin)
- HSPA1A (heat shock protein family A (Hsp70) member 1A)
- MMP9 (matrix metallopeptidase 9)
- SERPINB9 (serpin family B member 9)
- IARS2 (isoleucyl-tRNA synthetase 2, mitochondrial)
- TOP2A (DNA topoisomerase II alpha)
- DLK1 (delta like non-canonical Notch ligand 1)
- RUFY3 (RUN and FYVE domain containing 3)
- ARHGAP29 (Rho GTPase activating protein 29)
- MAFB (MAF bZIP transcription factor B)
- NLGN4X (neuroligin 4 X-linked)
- VCAN (versican)
- RRAS2 (RAS related 2)
- DDX17 (DEAD-box helicase 17)
- EGFL6 (EGF like domain multiple 6)
- GRWD1 (glutamate rich WD repeat containing 1)
- CIRBP (cold inducible RNA binding protein)
- GAS7 (growth arrest specific 7)
- AKAP12 (A-kinase anchoring protein 12)
- NLRP2 (NLR family pyrin domain containing 2)
- SCGB1D2 (secretoglobin family 1D member 2)
- H1-10 (H1.10 linker histone)
- HLA-DRA (major histocompatibility complex, class II, DR alpha)
- CCNF (cyclin F)
- TARBP1 (tRNA guanosine 2 -O-methyltransferase TARBP1)
- PEG10 (paternally expressed 10)
- NSG1 (neuronal vesicle trafficking associated 1)
- SOX11 (SRY-box transcription factor 11)
- PACSIN3 (protein kinase C and casein kinase substrate in neurons 3)
- PEG3 (paternally expressed 3)
- ITFG1 (integrin alpha FG-GAP repeat containing 1)
- VCAM1 (vascular cell adhesion molecule 1)
- RPS11 (ribosomal protein S11)
- IFI6 (interferon alpha inducible protein 6)
- PMM2 (phosphomannomutase 2)
- S100A10 (S100 calcium binding protein A10)
- CD93 (CD93 molecule)
- PAN2 (poly(A) specific ribonuclease subunit PAN2)

Gene set: BRD-K92428232_GSK-461364_A375_24_h_0.37_um
